IFNA8
Homo sapiens, Harmonizome dataset LINCS L1000 CMAP CRISPR Knockout Consensus Signatures

interferon, alpha 8.  (NCBI Entrez Gene Database, 3445)

Link: https://ncbi.nlm.nih.gov/gene/3445
Set type: gene perturbation
Association: gene-gene associations by differential expression of gene A following perturbation of gene B
Measurement: gene expression by L1000 assay

Increased expression (250):
WASHC4, RPS4Y1, CXADR, EIF1AY, NID1, TNFSF10, NELL2, CHAC1, MX2, PAK1, RGS5, KDM5D, MX1, KLK10, OAS1, A2M, SRC, WDR7, GNAS, HOXB7, KRT1, TFAP2C, AHNAK2, RNF128, CD40,
CNPY3, RAPGEF2, EPS8, HOXB6, VSNL1, LGALS3BP, AIM2, HOMER2, TBX3, IRS2, NEFH, CXCL14, NPTX2, COL5A2, GPC4, TNFRSF10B, TYRP1, CDCA4, CD93, ADAT1, DDX21, RREB1, BEX1, IFIT3, FZD5,
DEFB1, HAL, FABP4, SEZ6L2, QPCT, GABRE, MAN2A1, CD36, LY6D, BHLHE41, CEBPB, HSP90AB1, AMPH, OAS3, OAS2, FGF13, GSTT1, TLR4, RGCC, SLC47A1, DSC1, INHBB, MOCOS, MET, SPRY4,
ACP3, SPARC, MNDA, SLC30A1, USP18, NRN1, MXRA5, SAMHD1, INAVA, SCGB2A2, GRB7, EGFL6, STIMATE, PTH2R, CA2, WNT5A, KLK7, ANO1, PRAME, PPARG, GPX1, SV2B, DDX3Y, OXTR, LAMB3,
PARP4, ALDH7A1, HOXB2, ENTPD1, ELOVL4, STC1, HSPB8, PMEPA1, FGFR1, TRIM36, ERBB3, SNX10, STUB1, PUF60, DSG1, MVP, SHTN1, APOLD1, GAB2, CX3CL1, ZNF750, BCAP31, TRHDE, GM2A, KIF3B,
PPFIBP2, SYT1, WARS1, AQP3, KRT17, ATOX1, IFI27, THBS2, KRT2, EIF6, BID, ANOS1, NEBL, COL15A1, CST1, MMP11, NCOR2, CD55, OXA1L, MMP10, RSL1D1, SH2B3, SPRR1B, DNAJB2, CAV2,
NDN, ADGRE5, NVL, KCNJ2, TIMP4, NAP1L2, ITGA6, SP110, MSX1, PHB2, RETREG1, KLK8, RBPMS, KRT14, ETS2, DNAJA3, SERPINB4, TAX1BP1, EPHA2, CCDC86, IFIT1, FBXW7, GTPBP2, ZMAT3, CCK,
LRRFIP1, NOD2, L1CAM, INSR, MACF1, MME, EHD3, GYG2, LARP1, COPS7A, FLT1, CYP4B1, IL20RA, LRP4, CDH13, ATF4, HNMT, SLC17A6, ZMPSTE24, PLAAT3, USP7, KLK11, LOXL1, SCGB1D2, HSPA4,
EPB41L3, CYB5R2, PYGB, MAGEA4, NUP85, SOX17, ISG20, TACC2, MSMB, PIM1, KLF6, TXLNA, PRRG1, STX4, COL11A1, KDR, ADIPOQ, HLA-F, DCTN4, PARN, TTTY15, EDNRB, STON1, MAPKAPK3, DKK2,
IGSF1, R3HDM1, CASP10, LORICRIN, MSLN, RAI2, NME4, SPON2, MAFB, PHACTR4, ADGRG2, PCBD1, SHROOM2, IFI44L, UCP2, RPS6KA2, RRP12, BDNF, KRT13, XPO7, ATP6AP1, LAMP3, RPN2, RALB, COL10A1

Decreased expression (249):
PTGS2 SSBP2 LTF NFATC3 EFEMP1 KRT19 CLU PTGER4 METRN PROM1 SERPINE2 PPP1R3C LCN2 OAT MB S100A8 TIMM22 NUSAP1 CXCL12 SH3YL1 TNNT1 CHI3L1 DPYSL2 RHOBTB3 CYP1B1
IGFBP4 MAP7 PEG10 GSTM3 XIC RAD23B MGP DKK1 S100P PRG2 CNTN1 TOB1 SCD DBF4 MAD2L1 THBS1 AKR7A2 PLA2G2A RNASE1 SLN ABCA2 SCRG1 IGFBP2 CAMP PENK
CKS2 TPD52L1 ARPP19 AK1 TYMS S100A9 RACGAP1 COMP CRYAB PRKAR2B VCAM1 UGCG MYB KAZN INSIG1 PNMA2 SMYD3 MAMLD1 CA12 MXRA7 SMURF2 FTH1 PIK3R1 IKZF1 SFRP1
ELN AGR2 DCK MMP9 IL32 AKR7A3 ANKRD36 SLC4A4 EFHD1 NEAT1 SGCE TNNI2 LYZ VAMP8 HTRA1 HMGB2 RASGRP1 DMTF1 BASP1 PDIA3 CALB1 CCNB2 TAX1BP3 SQLE IL17RB
HIRA PDE10A FST APOBEC3G UAP1 PDE4DIP EYA1 CSRP3 CORO2B TXNIP MYBL1 SLC38A1 ENO3 CEACAM6 EIF1AX TMT1A DEFA4 GALNT3 RAB9A CLC CKM SYNE1 ACSL3 TTN SRGN
TOPORS EMP3 ENC1 PFKL TEX30 MN1 EPCAM IDH2 PLEKHF2 ACAT2 RESF1 WSB1 RRAGA SFRP4 FLNA AMIGO2 NPY CD69 PLAAT4 HMGN4 BTF3P11 PCLAF CST7 ABAT NDP
PTK2B CDC42EP3 MPC2 KRCC1 SOBP PCDH9 LYN CHST2 MYO5C NRCAM THBS4 TPSAB1 ARID4A TARDBP PTPRD HAUS3 CD9 CCL19 MARCO PDGFRA SAMSN1 NOTCH1 DAB2 MYBPC1 PMS2P3
CD59 PHLDA1 CACNA1A NRXN2 DAPK1 CDKN1B MACROD1 PMP22 NUP210 ARPP21 IL2RG CRISP3 PDLIM3 CLEC3B FGFBP1 SYNE2 ACTA1 MPC1 GRK2 SPINK2 ANK2 MSMO1 PCSK6 HEXIM1 BMI1
NELL1 RRS1 TAF15 CCDC92 DLST AOC1 TSPAN5 SCAF4 FAM171A1 NPM3 SLC37A4 TCAF1 PTPN7 LEPR NDRG1 ING3 PAXIP1 SIKE1 GLUL PTMS CDC20 MYL1 SLC26A2 HPGD TMEM106C
FEZ1 POLB CNN3 CCNG2 H2BC5 ADK NFAT5 C1QTNF3 CCL5 SCN3A DCPH1 SKI CITED2 DGKZ ARHGEF9 MICB AEBP1 VPS13A IRX5 IFI30 PLK1 ENG GADD45A GALNT10
